# TMEM30A

Organism: Homo sapiens
Source: CM4AI KOLF21J CRISPRi Gene Perturbation Atlas, Harmonizome

Up-regulated genes (270):
GATA2 INSIG1 TRARG1 FGD5 PSMB4 NLRP9 ZNF726 SERPINA6 COX14 GET1 DOK7 CCL27 GHITM PFN1 RPS13 FMO5 ACAT2 STPG1 SNAI2 GMNC KRT86 SERTM2 ASIC3 PLEKHA3 ZNF606
PAN2 GSTT2 SUMO3 SAMD7 PEG10 H2BC3 GAP43 KLF1 NUTM2B MIS12 SUN3 PMM1 CALHM6 SPATA31C2 CD68 FYB1 MT1A TIE1 PARP3 ZAR1 GRIA2 TLE3 MFSD11 SPRY2 CAPN14
FZD7 SEC24B FAM171A2 CLEC19A CALHM2 FDPS C6orf15 TGM6 OR14A2 SAP18 DPH3 EIF2S3B S100A3 GLUD1 CYP51A1 KCTD14 CIMIP5 GOLGA8T NUDT2 ZNF831 DBI CST3 CFP CDRT4 EXTL1
CERS4 CHRND OR5H2 GNA14 HACD2 RPS20 STAB1 RBMXL2 SPPL3 CAMLG PHF5A VSIR HSD17B3 GPR151 CPNE6 MROH2A TCAF2 TMEM52B MTHFD1 KLF2 S100A10 R3HDML GPT CISD3 RPS3A
CCSER1 PLEKHG7 MSMO1 TEX29 GUCA1C SPMIP6 ZNF800 DIRAS3 CHRNA10 FGD2 PRODH2 ASB10 C11orf16 DSE CHRNA6 MDN1 PDE6C CNBP NAPA KRT80 H4C15 B3GNT8 DNAJB13 ZNF648 VPS37C
MS4A7 PTPN22 CIBAR2 ACADL H2BC12 SPINK13 DIPK1C DMRT1 ZNF865 PPFIBP1 LBR RBBP8NL PRG2 GEMIN2 GALNT15 UTS2B ASB4 CADM1 CA4 ARF1 SORL1 TMPRSS11F FBXW2 LY6K LRRC43
VTCN1 PPP1R27 PRRX1 PIGK MVD POLR2G ZBTB3 ASAH2 OR2AT4 RP1 MAB21L1 CARD18 SCRT1 GPR85 ARMS2 RSPO3 LMX1B CX3CR1 C9orf152 ENTHD1 RTL8C PKP1 STMN1 GPR26 COA4
LCT CXCL13 SPMAP1 YWHAH RPL26 PRR4 PRPH2 LOXL1 KCNK4 ARL2 PLEK2 GMNN TKT FAM86B2 SPATA3 PPIA EPHB3 BEST3 OR52N2 TUT4 CLEC18B KIAA1210 OSR1 CALHM3 NEUROD2
TUBB3 SELENOP PSMA4 FAM167A FUNDC2 LAIR1 RGS8 SLC6A2 SLFN12 S100A14 EDN3 DHRS9 NSDHL CAMKK1 GLIPR1L2 TBC1D28 GBP6 MUC13 HAP1 ECH1 PDIA6 KIAA1755 TMEM205 LOC114841035 OGA
FLAD1 UBE2D1 UBXN10 RPL28 HEATR6 PRDX1 BTC CEACAM16 OPTN PAGE4 FSHR CCDC42 TXNDC17 TBX4 CFHR3 TALDO1 IER5 TXN HTATSF1 SLC10A7 RHEX MRTO4 ACVRL1 GAS2L2 MYL6
TAP2 VWC2 AK8 CBLN3 TBC1D3L FOXD1 NOS2 SP100 GARIN1A MYL10 KDSR RBMS2 HLF HLA-B ZBED4 GLYATL1B DBH C9 ARL14EPL FAM177B
